Organism: Homo sapiens
Source: Harmonizome dataset CMAP Signatures of Differentially Expressed Genes for Small Molecules
Set type: small molecule perturbation
Association: gene-small molecule associations by differential expression of gene following small molecule perturbation
Measurement: gene expression by microarray

Increased expression (100):
- PRKCB (protein kinase C beta)
- HTR1F (5-hydroxytryptamine receptor 1F)
- ATP2A3 (ATPase sarcoplasmic/endoplasmic reticulum Ca2+ transporting 3)
- TFDP3 (transcription factor Dp family member 3)
- COPZ2 (coat protein complex I subunit zeta 2)
- PTPN21 (protein tyrosine phosphatase non-receptor type 21)
- PIGR (polymeric immunoglobulin receptor)
- NCALD (neurocalcin delta)
- ITPK1 (inositol-tetrakisphosphate 1-kinase)
- H3C6 (H3 clustered histone 6)
- LRRC37BP1 (leucine rich repeat containing 37B pseudogene 1)
- PLAAT2 (phospholipase A and acyltransferase 2)
- TNNT2 (troponin T2, cardiac type)
- SOCS7 (suppressor of cytokine signaling 7)
- KCNAB2 (potassium voltage-gated channel subfamily A regulatory beta subunit 2)
- OR7A17 (olfactory receptor family 7 subfamily A member 17)
- ANKH (ANKH inorganic pyrophosphate transport regulator)
- IL1RN (interleukin 1 receptor antagonist)
- RAPGEF5 (Rap guanine nucleotide exchange factor 5)
- GOLGA2P5 (GOLGA2 pseudogene 5)
- KIF25 (kinesin family member 25)
- DSCC1 (DNA replication and sister chromatid cohesion 1)
- ANGPTL2 (angiopoietin like 2)
- NR6A1 (nuclear receptor subfamily 6 group A member 1)
- CEACAM5 (CEA cell adhesion molecule 5)
- CFAP70 (cilia and flagella associated protein 70)
- TAS2R7 (taste 2 receptor member 7)
- CA14 (carbonic anhydrase 14)
- GOLGA8A (golgin A8 family member A)
- EDA (ectodysplasin A)
- NDN (necdin, MAGE family member)
- BAIAP2 (BAR/IMD domain containing adaptor protein 2)
- HPCAL4 (hippocalcin like 4)
- B9D2 (B9 domain containing 2)
- ADAM8 (ADAM metallopeptidase domain 8)
- FOSB (FosB proto-oncogene, AP-1 transcription factor subunit)
- EGFL7 (EGF like domain multiple 7)
- MYL3 (myosin light chain 3)
- NFKBIB (NFKB inhibitor beta)
- MATN1 (matrilin 1)
- SYNGR3 (synaptogyrin 3)
- FAM163A (family with sequence similarity 163 member A)
- KLF13 (KLF transcription factor 13)
- SHOX2 (SHOX homeobox 2)
- LINC00652 (long independently transcribed non-coding RNA 652)
- MARK2 (microtubule affinity regulating kinase 2)
- FN1 (fibronectin 1)
- NPTX2 (neuronal pentraxin 2)
- ACOX1 (acyl-CoA oxidase 1)
- ATF7 (activating transcription factor 7)
- STAB1 (stabilin 1)
- FUBP1 (far upstream element binding protein 1)
- CLTA (clathrin light chain A)
- NPHP1 (nephrocystin 1)
- ITGB1BP2 (integrin subunit beta 1 binding protein 2)
- GBP2 (guanylate binding protein 2)
- IFT27 (intraflagellar transport 27)
- PREX2 (phosphatidylinositol-3,4,5-trisphosphate dependent Rac exchange factor 2)
- CYP2C9 (cytochrome P450 family 2 subfamily C member 9)
- AP4E1 (adaptor related protein complex 4 subunit epsilon 1)
- KIAA0319L (KIAA0319 like)
- WWOX (WW domain containing oxidoreductase)
- FMO2 (flavin containing dimethylaniline monoxygenase 2)
- FBXO22 (F-box protein 22)
- CD177 (CD177 molecule)
- GABRB2 (gamma-aminobutyric acid type A receptor subunit beta2)
- GCNT1 (glucosaminyl (N-acetyl) transferase 1)
- GSTT4 (glutathione S-transferase theta 4)
- PLA2G6 (phospholipase A2 group VI)
- NF1 (neurofibromin 1)
- LRTM1 (leucine rich repeat transmembrane protein 1)
- C4BPA (complement component 4 binding protein alpha)
- DST (dystonin)
- CYP2A6 (cytochrome P450 family 2 subfamily A member 6)
- AJAP1 (adherens junctions associated protein 1)
- POF1B (POF1B actin binding protein)
- AIF1 (allograft inflammatory factor 1)
- ALPK3 (alpha kinase 3)
- IDS (iduronate 2-sulfatase)
- APAF1 (apoptotic peptidase activating factor 1)
- PTPRH (protein tyrosine phosphatase receptor type H)
- GSTT2 (glutathione S-transferase theta 2 (gene/pseudogene))
- GNG4 (G protein subunit gamma 4)
- SULT1A2 (sulfotransferase family 1A member 2)
- MUC3B (mucin 3B, cell surface associated)
- CASP10 (caspase 10)
- DTNA (dystrobrevin alpha)
- IL32 (interleukin 32)
- GJA9 (gap junction protein alpha 9)
- FGF12 (fibroblast growth factor 12)
- TGFBR1 (transforming growth factor beta receptor 1)
- CA5B (carbonic anhydrase 5B)
- TSPY1 (testis specific protein Y-linked 1)
- OLFM1 (olfactomedin 1)
- CLCA2 (chloride channel accessory 2)
- TCL1B (TCL1 family AKT coactivator B)
- CPB1 (carboxypeptidase B1)
- LBH (LBH regulator of Wnt signaling pathway)
- BMP10 (bone morphogenetic protein 10)
- LRRFIP1 (LRR binding FLII interacting protein 1)

Decreased expression (99):
- ABHD8 (abhydrolase domain containing 8)
- ANAPC2 (anaphase promoting complex subunit 2)
- ANKRD40 (ankyrin repeat domain 40)
- ARID3B (AT-rich interaction domain 3B)
- ARMC6 (armadillo repeat containing 6)
- AURKC (aurora kinase C)
- B3GNT2 (UDP-GlcNAc:betaGal beta-1,3-N-acetylglucosaminyltransferase 2)
- BTF3P12 (basic transcription factor 3 pseudogene 12)
- C14orf93 (chromosome 14 open reading frame 93)
- C1orf21 (chromosome 1 open reading frame 21)
- C22orf46P (chromosome 22 open reading frame 46, pseudogene)
- CA9 (carbonic anhydrase 9)
- CCDC186 (coiled-coil domain containing 186)
- CD79B (CD79b molecule)
- CFAP45 (cilia and flagella associated protein 45)
- CORO1A (coronin 1A)
- CPSF7 (cleavage and polyadenylation specific factor 7)
- CXCL3 (C-X-C motif chemokine ligand 3)
- DNAJC17 (DnaJ heat shock protein family (Hsp40) member C17)
- DNAJC28 (DnaJ heat shock protein family (Hsp40) member C28)
- DTX2 (deltex E3 ubiquitin ligase 2)
- ELP3 (elongator acetyltransferase complex subunit 3)
- ERMAP (erythroblast membrane associated protein (Scianna blood group))
- ERMP1 (endoplasmic reticulum metallopeptidase 1)
- FAAP24 (FA core complex associated protein 24)
- FAM186A (family with sequence similarity 186 member A)
- FBXL15 (F-box and leucine rich repeat protein 15)
- FGF23 (fibroblast growth factor 23)
- FGL1 (fibrinogen like 1)
- GABRR2 (gamma-aminobutyric acid type A receptor subunit rho2)
- GALT (galactose-1-phosphate uridylyltransferase)
- GCNT3 (glucosaminyl (N-acetyl) transferase 3, mucin type)
- H2AC13 (H2A clustered histone 13)
- H2AC4 (H2A clustered histone 4)
- H2BC11 (H2B clustered histone 11)
- H2BC14 (H2B clustered histone 14)
- H3C8 (H3 clustered histone 8)
- HAAO (3-hydroxyanthranilate 3,4-dioxygenase)
- HNRNPA3P1 (heterogeneous nuclear ribonucleoprotein A3 pseudogene 1)
- HP1BP3 (heterochromatin protein 1 binding protein 3)
- IREB2 (iron responsive element binding protein 2)
- IRF2BP1 (interferon regulatory factor 2 binding protein 1)
- ITPKA (inositol-trisphosphate 3-kinase A)
- JHY (junctional cadherin complex regulator)
- KDM8 (lysine demethylase 8 (putative))
- KLHL36 (kelch like family member 36)
- LHFPL2 (LHFPL tetraspan subfamily member 2)
- LOC157562
- LOC729164
- LPAR3 (lysophosphatidic acid receptor 3)
- LRP4 (LDL receptor related protein 4)
- MCMBP (minichromosome maintenance complex binding protein)
- MT1M (metallothionein 1M)
- NGF (nerve growth factor)
- NSD1 (nuclear receptor binding SET domain protein 1)
- ODAD2 (outer dynein arm docking complex subunit 2)
- ODF2 (outer dense fiber of sperm tails 2)
- OGDHL (oxoglutarate dehydrogenase L)
- OSMR (oncostatin M receptor)
- PCYT2 (phosphate cytidylyltransferase 2, ethanolamine)
- PGP (phosphoglycolate phosphatase)
- POLL (DNA polymerase lambda)
- PRB3 (proline rich protein BstNI subfamily 3)
- RHOBTB2 (Rho related BTB domain containing 2)
- RIN1 (Ras and Rab interactor 1)
- RTL10 (retrotransposon Gag like 10)
- SAYSD1 (SAYSVFN motif domain containing 1)
- SCD5 (stearoyl-CoA desaturase 5)
- SENP7 (SUMO specific peptidase 7)
- SETBP1 (SET binding protein 1)
- SLC12A8 (solute carrier family 12 member 8)
- SLC37A1 (solute carrier family 37 member 1)
- SLC46A3 (solute carrier family 46 member 3)
- SLITRK5 (SLIT and NTRK like family member 5)
- SPTBN2 (spectrin beta, non-erythrocytic 2)
- SPTLC3 (serine palmitoyltransferase long chain base subunit 3)
- STARD3 (StAR related lipid transfer domain containing 3)
- SUGCT (succinyl-CoA:glutarate-CoA transferase)
- SUSD4 (sushi domain containing 4)
- TAF15 (TATA-box binding protein associated factor 15)
- TAF5L (TATA-box binding protein associated factor 5 like)
- TEP1 (telomerase associated protein 1)
- TIGD6 (tigger transposable element derived 6)
- TIMM50 (translocase of inner mitochondrial membrane 50)
- TRPV1 (transient receptor potential cation channel subfamily V member 1)
- TSPAN32 (tetraspanin 32)
- TUBA4B (tubulin alpha 4b)
- VCPIP1 (valosin containing protein interacting protein 1)
- VEZT (vezatin, adherens junctions transmembrane protein)
- VPS35L (VPS35 endosomal protein sorting factor like)
- VPS50 (VPS50 subunit of EARP/GARPII complex)
- WDR25 (WD repeat domain 25)
- YIF1B (Yip1 interacting factor homolog B, membrane trafficking protein)
- ZMAT5 (zinc finger matrin-type 5)
- ZNF222 (zinc finger protein 222)
- ZNF234 (zinc finger protein 234)
- ZNF671 (zinc finger protein 671)
- ZNF768 (zinc finger protein 768)
- ZNF778 (zinc finger protein 778)

Set: furaltadone-3756
